Whole-Transcriptome 16 Aav9-M7 8L GSE125732 1
Mus musculus, Enrichr library RNAseq Automatic GEO Signatures Mouse

Study: GSE125732
Set type: genes differentially expressed between conditions of a GEO RNA-seq study

Up-regulated or higher (250):
1600029O15Rik, 1700048O20Rik, Acsl4, Adam12, Akr1c13, Ankrd45, Anxa1, Anxa5, Ap1s1, Arf4, Armcx1, Armh4, Arpc3, Arpc5, Aspn, Atf3, Atp8b1, B230217C12Rik, Bace2, Baz1a, Bdh2, Bdkrb2, Bhlhe40, Bmp2k, Bora,
Btg2, Calr, Capza1, Casp4, Ccdc18, Ccdc88a, CCL21C, Ccr7, Cd109, Cd34, Cd63, Cd7, Cd83, Cdh11, Cetn3, Cfap300, Chac1, Chic2, Chp2, Chsy3, Clmp, Cmtm3, Cnn3, Col3a1, Col4a1,
Col4a2, Colgalt1, Creb3l1, Crem, Csrp2, Cst3, Cstb, Ctsc, Ctsl, Cyth3, Dact2, Dlk2, Dnajb11, Dstn, Dusp6, Ect2, Ednrb, Eef1a1, Erc2, Fam184a, Fam91a1, Fbn1, Fbxo2, Flrt2, Fos,
Fosl2, Fzd1, Gadd45b, Gal3st2, Galnt12, Gas7, Rgs16, Gem, Gja1, Gk, Glrp1, Gm10123, Gm10240, Gm10275, Gm13370, Gm15931, Gm17709, Gm20784, Gm21378, Gm5641, Gm5859, Gm6882, Gm7451, Gng10, Gpsm2,
Gpx8, Gsto1, Gsr, H3f3b, Hexa, Hif1a, Hint1, Hmgb2, Hps1, Ifit1bl2, Igfbp6, Ikzf3, Irag2, Itgb8, Itm2a, Jpt2, Junb, Kcna4, Kctd3, Kdelr2, Kdelr3, Krt8, Lamp2, Ldlrad3, Lefty1,
LHFP, Litaf, Loxl2, Lrrc49, Lst1, Lyn, Lypd6, Man1c1, Manf, Mapre1, Hgf, Met, Mfsd1, Mllt3, Myh7, Naif1, Nectin3, Neurl3, Nip7, Nipsnap3b, Nlrp1a, Nlrp1b, Nmrk2, Npas2, Nudt16, Ostf1,
Pde7b, Pdia3, Pdia6, Perp, Pid1, Pim1, Pkp2, Plekho2, Plp2, Plvap, Poglut1, Ppia, Ppib, Ppic, Ppp1r15a, Prcp, Prdx4, Prelp, Prex1, Prkar1a, Procr, Psmd5, Ptma, Ptp4a1, Ranbp1,
Rara, Rasa3, Rbm45, Rbmxl1, Relb, Rgs19, Riiad1, Rnd1, Rnf149, Rnf180, Rnf2, Rorb, Rpl13a, Rpl15-ps3, Rpl3, Rps16, Rrad, Rsu1, Rtn4, S100a4, S100a8, Sap30, Scx, Sec24d, Selp,
Sem1, Serf1, Serpine2, Sfrp2, Sh3bgrl, Slc23a1, Slc38a2, Slc3a2, Slc41a3, Slfn10, Smpx, Snap91, Sowahc, Spcs3, Spred1, Sri, Tagap, Tagln2, Tbrg1, Tcaf1, Tceal8, Tceal9, Thsd7a, Tifa, Tm7sf3,
Tmbim1, Tmed3, Tmem167, Tmem176a, Tmem176b, Triqk, Ttc9, Tusc3, Txn1, Tyw5, Uap1l1, Ust, Utp18, Vav3, Vwa5a, Vxn, Wdr43, Wif1, Wls, Wnt5b, Wsb1, Zdhhc23, Zfp941, Zfp995

Down-regulated or lower (250):
1700088E04Rik, A930018M24Rik, Aagab, Abtb3, Acot11, Acox3, Acsf2, Acsl6, Acsm5, Adamtsl4, AI464131, Aifm2, Aldh1l1, Alox5, Als2cl, Amd2, Amigo1, Angptl3, Aph1b, Arap3, Asap3, Atg2a, Atp2b3, Atp6v0a2, Atxn1,
Axin2, BC025920, BC049715, Bcas3, Bcl11b, Bcl9l, Bmal2, Bspry, C2cd2, Cacna2d2, Casq1, Catsperz, Ccdc17, Ccdc3, Ccdc85c, Ccdc91, Ccdc93, Ccm2l, Cd28, Ceacam20, Cep126, Cep63, Cfap119, Clcn1, Clec4f,
Cntfr, Cpn2, Crybb1, Cux2, Cyb5b, Cyb5d2, Cyp1a1, Cyp2b10, Cyp2e1, Cyp3a13, Dapk2, Dedd2, Dffa, Disc1, Dnaaf3, Dnai7, Dnajc16, Dpf3, Dusp18, Dyrk1b, Eeig1, Egf, Egflam, Elfn2, Enho,
Hlf, Erbb3, Fam131c, Fam217b, Fam53b, Fcna, Fer1l5, Fgf10, Fhod1, Foxo6, G0s2, Gfm1, Gfod1, Gfra4, Galt, Gm10643, Gm10644, Gm12439, Gm17031, Gm21244, Gm35549, Gm9903, Gpr179, Gpt2, Gzmm,
Hdac4, Hdhd3, Inip, Inka2, Ip6k3, Itk, Kcna2, Kcnip1, Kcnj5, Kcnv2, Kif28, Klhl21, Klhl3, Lepr, Lgi1, Lman2l, Lrat, Lratd1, Lrig1, Lrrc20, Lrrc30, Lrtm1, Lsm14b, Lyrm9, Map3k4,
Map4k2, Mast2, Max, Mdga1, Metrn, Mfhas1, Mgat3, Mgme1, Mpp2, Mrgprh, Mrpl16, Mrs2, Msantd1, Mustn1, Myh11, Myh6, Myrf, Nadsyn1, Ncapd2, Ncoa4-ps, Neurl4, Nfix, Nhsl1, Nkiras1, Nlrp9b,
Nova2, Nr2f2, Nrgn, Oprd1, Or51e2, P2ry2, Pah, Parp6, Pcdh20, Pcsk7, Per2, Pex6, Phactr1, Pigv, Pitpnm3, Pitx3, Pla2g4e, Pnck, Polq, Rbp4, Ppp1r3b, Prickle4, Prkn, Prodh, Prr29,
R3hdm2, Rabl6, Rasgrp2, Rasl10a, Rasl10b, Rcan2, Rnf31, RP23-234F23.1, RP23-389K5.5, Rpap1, Rps6ka2, Sack1e, Sap30l, Scly, Sec31b, Sema3g, Sema4b, Serpina1c, Sfxn5, Sh3tc1, Shank3, Slc16a10, Slc22a1, Slc25a35, Slc28a2,
Slc33a2, Slc36a2, Slc46a3, Slc60a2-ps2, Slc66a2, Slc6a17, Slc9a2, Smco1, Snx19, Sox12, Spaar, Spag4, Srcin1, Srpk3, Sstr4, Stard10, Susd5, Sv2c, Synpo2, Syt2, Tagln, Tango6, Tbx3, Tecpr1, Tecpr2,
Tesc, Thrsp, Tkfc, Tll2, Tmcc2, Tmem177, Tmem266, Tmem37, Tmem52, Tpcn1, Trappc10, Trpm4, Trpt1, Tti1, Tubgcp6, Twnk, Upk2, Wfikkn2, Wnt11, Xrcc2, Zcchc24, Zfp467, Zfp592, Zfp775, Zranb3
